# CPC006 AGS 6H-hdac6 inhibitor isox-10.0

Organism: Homo sapiens
Source: Enrichr library LINCS L1000 Chem Pert
Set type: genes differentially expressed after treatment with a drug or compound
Resource: https://clue.io/

Up-regulated or higher (146):
KLHL11 C5 HLA-DRA DAPK1 KCNN4 CDKN1C CHMP4A COPS8 CHRDL1 NR4A2 NPHS2 LEPR ARL4C CA12 PATJ BCL2 CEP85 DMAC2 NRIP2 HSPH1 NAXD NPY ALAD ZNF862 XK
PROS1 EPB41L1 MRPL24 ATP6V1G1 GTF2H3 PLS1 ZNF821 PTPN21 PTMA ACOX1 PRCP ACLY NMT1 ANGPTL2 APOE CA14 CCDC144A AAK1 MPIG6B ARSD COL1A1 NPAS2 LDHC PACSIN3 ATAD2
REX1BD DIMT1 CAPN9 BICC1 BBIP1 ELK1 CASQ2 NPHS1 MRPL33 GNAQ SRCAP ACOT9 SDHB NPTN ITGA7 PTPRC VWA7 BID EPOR BAX ACKR4 CALD1 PIN1P1 COPS7B KCTD14
AURKA TJP1 CEP72 DRD1 SLC25A5 ANKRA2 ELOC LGR5 CCR9 ATP6V1D CCDC59 ADCK2 ALG12 NR0B2 DBH ACADL ALDH7A1 MELK CAPN10 CCT6A CPNE3 AKR1C2 DTX2P1-UPK3BP1-PMS2P11 DMWD DNAH3
APIP ERBB3 PPP2R5D NOTCH1 CYP51A1 ARID1A ENPP1 BNC2 ALG8 NPAS1 IL22RA1 TCP10L3 B9D2 APMAP GHR COCH FEN1 DICER1 NPRL3 ALAS1 NR0B1 ABCA5 CD93 HNRNPA3 CCNA1
GORASP2 DNASE1L3 WASHC3 CCR1 NEU2 ASRGL1 ATXN2L NRIP3 C10orf95 BAP1 APBA1 CTTN ARHGAP28 GADD45A NABP1 ATP6V0A1 ISOC1 C11orf71 CPED1 BIRC2 CDC14B

Down-regulated or lower (91):
ACTR2, ADRA1A, AHNAK, AHSP, AIMP2, AKIRIN2-AS1, AKR1A1, AKR1C1, ALOX5, ALX3, AP1M2, APOBEC1, ARHGAP25, ARHGAP44, ARID4B, ASGR1, ASXL2, ATRAID, BMP4, BMP7, BPHL, C3, CACNA1I, CADM4, CAPZA2,
CCHCR1, CCNH, CDH6, CDK5RAP3, CDV3, CEP57, COPS2, CYP2A7P1, DAXX, DDX3X, DHRS2, DKK3, DMAC2L, DMP1, DNAH17, DNAJC4, DPYD, EIF4A1, ERAP2, ERG28, EVA1B, EXOSC4, FAM120A, FAM149B1, FGA,
FHL2, FKBP1A, FXYD7, GAA, GAL, GBX1, GRB10, HACL2, HHEX, HMGA2, HNRNPH2, HR44, HRC, HRH3, HTR3A, IL16, JMJD6, KDELR2, KDSR, MACF1, METRN, MYBL2, NALF2, NOSIP, NTRK2,
PCM1, PKLR, PRDX6, PRR15L, PSMC6, PTK2B, RAB3GAP1, RFC2, RFX5, RPL18, SH3BP5, SOX11, TUBB6, UBE2L6, VPS72, XPNPEP1
